Organism: Homo sapiens
Source: Harmonizome dataset CMAP Signatures of Differentially Expressed Genes for Small Molecules
Set type: small molecule perturbation
Association: gene-small molecule associations by differential expression of gene following small molecule perturbation
Measurement: gene expression by microarray

Increased expression (99):
ACOX3 ACVR1B ADAP2 ADGRB2 B3GNT4 BEND5 BTBD18 CADM4 CAMK1D CCDC121 CCDC85B CCR2 CD200 CDKN1C CEP41 CERS4 CHAC1 CLCN6 COL6A1 COPE CORO7 CSF1 CSPG5 CYP3A5 CYRIB
DCTN1 DCX DDIT4 DNAJC16 DNAJC4 DNMT3A DTNA DTNB EDNRA EDRF1 ELL ERG28 FCN2 FKBP10 FYB1 GIMAP5 GRK2 GUCY1B2 H2BC11 HEMK1 HIP1 HOXB2 HPS1 HSPA6 INHBA
ISG20L2 KCND1 KCNG1 KCNJ12 KDM4B KIAA1549L KIF2A KLF13 KRT32 KRT6B KYNU LOC100131532 MAP3K8 MFAP3L MIIP NOX1 NR4A2 NUDT18 OAS1 OR2F1 PARP6 PBXIP1 PLAAT4 PLEKHF1 PRORP
PTGER2 RABIF RNASE1 RPL18 RUNX1 SAA3P SIX3 SMARCA2 SMG5 SNAPC4 SOCS3 SYT1 TFEB TGFBR2 TMEM212 TP53I11 TPM2 TRIM45 TRPC1 UPF3A ZFP64 ZNF444 ZNF518A ZNF862

Decreased expression (96):
NPFFR1 SLC66A1 CLEC3B RIMS1 SERPINF2 SLC5A2 AGMAT CYP1A1 CCDC57 ATG10 MAOB CYTH3 MRPL41 PMP2 PSG4 ENO3 CYP7B1 H1-3 GOLGA2P5 ABCG4 DOK5 CACNG1 HCRT CLUL1 TAS2R10
R3HCC1L CEL RALGPS2 HAP1 TIGD6 PRSS21 MATK SCARF1 VNN2 FBXO31 RNF122 MRPS18C TTN COPZ2 STK16 CHST1 HTRA1 CITED1 IMPG2 CD300C GHRH DOK2 BMPR1B FBXO22 BIRC7
MRPL44 P2RY11 MS4A3 KANSL1L NEAT1 OBSCN CST4 SNTG1 CDON TRMT9B NRIP3 GSTT4 PALM FGL1 CEACAM4 CD2 H3C8 FGF21 KRT85 PIP SSTR4 LIG4 MTNAP1 SP1 COX6A2
FOXC1 KCNA2 PDCD1 CAMK4 MMP15 P2RY6 ZNF747 PIK3R5 GBP2 LINC02249 OR10H1 DKFZP434C153 SSTR5 MLXIPL STUM TIAM2 FHL3 FRMD1 EDIL3 LEFTY1 PDE9A

Gene set: erastin-6369
